Gene set: RPS6KA4
Species: Homo sapiens
Database: Harmonizome dataset LINCS L1000 CMAP CRISPR Knockout Consensus Signatures
Description: ribosomal protein S6 kinase, 90kDa, polypeptide 4. This gene encodes a member of the RSK (ribosomal S6 kinase) family of serine/threonine kinases. This kinase contains 2 non-identical kinase catalytic domains and phosphorylates various substrates, including CREB1 and c-fos. Alternate transcriptional splice variants of this gene have been observed but have not been thoroughly characterized. [provided by RefSeq, Jul 2008] (NCBI Entrez Gene Database, 8986)
Link: https://ncbi.nlm.nih.gov/gene/8986
Set type: gene perturbation
Association: gene-gene associations by differential expression of gene A following perturbation of gene B
Measurement: gene expression by L1000 assay

Increased expression (250):
GNAS, HOPX, PCNA, KRT7, KRT14, GRB7, S100A8, A2M, FABP4, AHNAK2, CYP4B1, ACTA2, ALDH1A3, MIA, AKAP12, GABRP, MCAM, ELK3, CSTA, CXADR, GALNT14, SORBS1, PRNP, CHRDL1, RARRES1,
CXCL5, KCTD12, TPM2, EMP1, GJA1, SPARC, TGM2, DKK1, KRT15, ACTG2, NRN1, BHLHE41, KRT81, AKT3, TFPI2, ARHGDIB, BAMBI, TRIM29, TM4SF1, IL1RN, SYNM, APOD, GUSBP3, NDRG4, CAV1,
HEATR1, ADH1B, CYTL1, RGS5, JAG1, CD93, DOCK4, LIMCH1, SLC6A14, SLC35G2, KRT13, SPRR3, OPHN1, CD200, GPNMB, S100A9, DCHS1, PLAT, FABP7, HCLS1, LAPTM5, KHDRBS3, FHL1, C3, E2F2,
ELF3, LAMA4, MEN1, TUBA1A, PLN, MMP7, TMEM230, SAMD4A, ANGPT2, NPIPB3, DEPP1, CRYAB, NEDD9, PODXL, KRT6A, MGP, ZFP36L2, SERPINB9, SIRPA, LPAR6, RGS4, ARHGEF6, RFTN1, ADGRG6, RPL14,
SSPN, SLC34A2, IMPDH2, EDNRB, TIMP3, TRIM2, PDE4B, SLC25A6, PWP1, PPFIBP1, PTPRE, SOX11, HSD17B11, ANXA2P2, CAV2, MYH11, SCGB2A2, IGLL1, GSPT2, MXRA5, SNHG14, GPX1, VSIG4, S100A10, DPH5,
MUC16, TGFBR3, ABCA1, ZBED2, RPP40, CD53, THBS2, OXA1L, SRPX2, CENPE, NOP56, WWTR1, SPRR1B, B4GALT6, PRKCA, PHLDA1, ADIPOQ, FRMD4B, IL1B, EHD3, HNRNPH1, CHGB, SH2B3, LMCD1, GARRE1,
SCEL, NME1, PTBP2, GPRC5A, ETV5, CYP1A1, LAMB1, IVNS1ABP, COX7A1, TMX4, LDB2, XIC, SFTPB, MFAP5, TIMP4, AOC3, PCSK1, PNMA8A, GMFG, CX3CL1, PRKD1, TPM4, KRT23, YBX3, UFM1,
RGCC, MS4A6A, EGR2, MEOX2, CRYBG1, LMO3, SERPINF1, C14orf132, SCD5, CD59, LAMC1, DUSP4, PCMTD2, MMRN1, NR4A2, UCHL1, CLEC11A, RPL10, SERPINB6, CLEC2B, PALMD, UPK1B, LCP1, SFTPA2, ZNF83,
SPRY4, FCGBP, RPS14P3, CYP24A1, SPRY1, EPHA3, PRUNE2, CD14, EFNA5, DES, DSTN, ANOS1, GYPC, LTBP2, RPL36, EEF1D, CCN2, VPREB1, ZYX, AMZ2, MAFF, PXDN, MKKS, LAMC2, FLRT3,
ITGA3, IGFBP6, LPP, RPS4Y1, SRGN, MMP10, ALDH1A1, FLNA, IL13RA2, SERPINB1, YBX1, KRT6B, TRIAP1, NCK1, HBEGF, VEGFA, LMOD1, GTF2H3, SNRPB2, S100B, FMO2, IDH3B, MXRA7, ZNF721, INAVA

Decreased expression (249):
FGFR3, TFF3, SLC25A13, CA2, ARG1, HAT1, GSTM3, ZBTB18, TMT1A, SLC7A8, CLU, ALDOB, HMGCS2, BST2, ATP2A3, ABAT, RHOBTB3, C4BPB, TARP, IMPA2, PHACTR2, SLC38A1, GLUL, IFI6, DLK1,
GSTA1, ANPEP, BRD4, SIRT3, ACSM3, TFF1, MAP7, NHERF1, MT1M, GCH1, DDAH1, PCSK6, CHST2, RASGRP1, IRF9, RXRA, FTH1, MYB, FABP1, AOC1, ABCC4, PRKCZ, ADCY9, ALB, CA12,
NAT1, SLC16A1, IL1R1, TPBG, SIK3, SORD, TYMP, MICAL2, BCAT2, TBL1X, AGT, VCAM1, RPS6KA5, EPHX2, EXPH5, SOCS1, HYOU1, GOLM1, TMEM106C, CYBRD1, STC2, DCPH1, BASP1, AGR2, NBPF10,
CGA, QPRT, ATG2A, RAB8A, DNAJA3, CCP110, ISG15, SELENBP1, PKP4, APOB, FKBP5, ADSL, NSMF, DAXX, ELN, GOLIM4, APOBEC3B, COL4A5, PPP2CB, CTSA, RTN3, SLC37A4, SERPINE2, AKR1C3, CPM,
MACROD1, PER3, HSDL2, IFI30, CRISPLD2, ADIPOR2, KIF20A, NDUFS1, RACGAP1, TSPAN5, ERLIN2, NADK, NDC80, MT1F, INPP5A, TNNT1, SHMT2, APOA1, IQGAP2, ABHD3, HIC2, MEPCE, BCL7B, UBE2C, GOT1,
GALNT10, DHRS2, CHN2, NINJ2, UPF3A, CPVL, OLFM1, RHOB, SLC3A1, AMBP, ATP8A1, FGFR2, PBK, ALDH2, RAB20, APOC3, EFHD1, MAD2L1, SLC39A14, MTMR2, EPHX1, FBN1, HEPH, CCNA2, SORL1,
CREB1, TGFB1, LAMP1, XK, SDC2, VNN1, PLIN2, FAAH, AURKAIP1, LGALS2, FAM117A, AKR7A3, CPE, KRAS, SLC67A1, CACNA2D2, MSH2, IL7R, HMGN3, KIF5B, APLP2, GATM, DCXR, IQCE, NFATC3,
DYNLRB1, DSC1, SPC25, RAD23B, CLIC3, NFE2, PSRC1, LRCH4, AHSG, KDELR3, EPHB6, AURKA, IGFBP5, ADD3, MGAM, CYCS, KIF1B, ENO3, SCG5, ORM1, RETREG2, CYP2E1, INSIG1, ZCCHC14, DBF4,
GAMT, ZNF768, NUCKS1, UBE4B, GGH, STAT1, POR, IL32, GPR37, DGS2, CLPX, CLN3, DLGAP5, SPTSSA, NUSAP1, PRSS8, GMPR, MARCHF6, HOXC10, ATP6V0B, DLX5, ABHD14A, STIP1, CCR7, ITM2C,
SNAP29, TSPAN8, LY6E, SDF4, SLC19A1, BCAS1, SLC3A2, CLDN3, PBLD, PPM1H, EIF5A, CYP2B6, CAB39, MYL5, RAB40B, CDHR5, OS9, TTC39A, TPSAB1, ALDH6A1, ACOT7, AURKB, SHTN1, MYBL1
